# BRD-K78385490_-666_MCF7_6.0_h_10.0_um

Organism: Homo sapiens
Source: Harmonizome dataset LINCS L1000 CMAP Signatures of Differentially Expressed Genes for Small Molecules
Set type: small molecule perturbation
Association: gene-small molecule associations by differential expression of gene following small molecule perturbation
Measurement: gene expression by L1000 assay

Increased expression (54):
1060P11.3, ADIRF, ALDOC, APOLD1, AREG, BHLHE41, BNIP3, BNIP3L, CD40, CES1, CFD, CLEC11A, COL11A1, COL14A1, COL6A2, COXFA4L2, CXCL8, DDIT4, DHRS2, ENO2, FBN1, FOSB, FOSL2, GBE1, GOLGA8A,
GSTT1, HK2, HMOX1, HSPA6, IGFBP5, KDM3A, KLF4, MAFF, MAGEA12, MAGEA3, MAGEA6, MMP1, NFIL3, NID2, NR4A2, NR4A3, P4HA1, PDGFRA, PTGIS, RGCC, SERPINA1, SLC16A3, SLC2A3, SPON1, SULF1,
TMEM123, TSC22D3, UCHL1, ZNF331

Decreased expression (30):
- PLK1 (polo like kinase 1)
- CDC20 (cell division cycle 20)
- PPIC (peptidylprolyl isomerase C)
- SUB1 (SUB1 regulator of transcription)
- CXCL13 (C-X-C motif chemokine ligand 13)
- KIF20A (kinesin family member 20A)
- ARL6IP1 (ARL6 interacting reticulophagy regulator 1)
- DNAJC15 (DnaJ heat shock protein family (Hsp40) member C15)
- COCH (cochlin)
- HPRT1 (hypoxanthine phosphoribosyltransferase 1)
- CTSH (cathepsin H)
- TMPO (thymopoietin)
- TOP2A (DNA topoisomerase II alpha)
- ATF5 (activating transcription factor 5)
- KPNA2 (karyopherin subunit alpha 2)
- RET (ret proto-oncogene)
- CKS2 (CDC28 protein kinase regulatory subunit 2)
- GRIA2 (glutamate ionotropic receptor AMPA type subunit 2)
- FABP5 (fatty acid binding protein 5)
- NDFIP1 (Nedd4 family interacting protein 1)
- ARMCX1 (armadillo repeat containing X-linked 1)
- HES1 (hes family bHLH transcription factor 1)
- DNAJA3 (DnaJ heat shock protein family (Hsp40) member A3)
- CXCL14 (C-X-C motif chemokine ligand 14)
- DKK1 (dickkopf Wnt signaling pathway inhibitor 1)
- PRC1 (protein regulator of cytokinesis 1)
- SLC25A15 (solute carrier family 25 member 15)
- CANT1 (calcium activated nucleotidase 1)
- CYB561 (cytochrome b561)
- HMGCS1 (3-hydroxy-3-methylglutaryl-CoA synthase 1)
